Gene list: BMS-906024
Species: Homo sapiens
Database: Harmonizome dataset LINCS L1000 CMAP Chemical Perturbation Consensus Signatures
Set type: small molecule perturbation
Association: gene-small molecule associations by differential expression of gene following small molecule perturbation
Measurement: gene expression by L1000 assay

Decreased expression (3):
- ITGAE (integrin subunit alpha E)
- PRPF4 (pre-mRNA splicing tri-snRNP complex factor PRPF4)
- HES1 (hes family bHLH transcription factor 1)
